Organism: Homo sapiens
Source: Enrichr library LINCS L1000 Chem Pert
Set type: genes differentially expressed after treatment with a drug or compound
Resource: https://clue.io/

Up-regulated or higher (142):
YPEL5, CYP4B1, KRT13, ANXA4, GATA6, RARRES1, H2BC12, PERP, TRIM29, METRN, VAT1, F13A1, CBLB, WFDC2, FOXO4, PDCD4, TRIM22, SYNE2, EFNA1, RAB25, FOSL2, SLC1A1, CD55, ISG15, STOM,
P4HTM, PAK6, FILIP1L, ATF3, SULT1A1, RETREG1, PPL, GOLGA8A, GAA, FOXO3, HSPB8, JUND, ABHD4, BTG1, MME, MFAP5, PRSS8, SAT1, CA12, LOC100272216, COL1A1, SCGB1A1, UBE2H, SELENOP, GLUL,
SH3YL1, ZNF91, ACKR3, PDLIM1, CAPN1, CDKN1C, SPINT1, HBB, KRT19, MEIS1, PLXNB1, H2BC5, EGFL6, SELENBP1, KRT4, CTSD, FOLR1, CLU, ELF3, MXRA5, TNFSF10, IFITM1, FBLN1, IGFBP3, SLC7A7,
MARCHF2, RPL31, GSTM3, IGF1R, ORAI3, MUC1, IFI27, OPTN, PLAAT4, PIK3C2B, NEAT1, GUSBP3, SCPEP1, KIF2C, PTPRF, ADIRF, TRIM16, MVP, FXYD3, PLPP2, HPGD, GJA1, NEBL, LOX, MAF,
CFB, BTG2, CD24, RASSF2, LCN2, TSC22D3, SMA4, ATP2B4, CARMIL1, DCN, ATP9A, CELF2, H2AC6, CLDN7, KLHL24, JUN, SULF1, MYL9, COL3A1, SYBU, BST2, ARHGEF3, IRF6, DNASE2, UBXN4,
XIST, SPATA20, SOD2, VPS13B, C3, TM7SF2, SCNN1A, DNAJB2, NUPR1, KRT8, GPNMB, ATRX, STS, NPIPB3, GATA3, C1S, PPM1H

Down-regulated or lower (183):
MCM5, PNP, FANCI, SHCBP1, MCM2, SLC20A1, HSD17B2, USP1, RACGAP1, H2AX, PHLDA1, CDC20, STMN1, KIF11, CEP55, CDC6, FEN1, CHEK2, GINS2, DUSP4, GPX3, RFC2, SPRY4, TMPO, TM4SF1,
RFC3, SERPINE2, DTL, PARP2, RFC4, RNASEH2A, HMMR, BIRC5, TMEM158, TNC, BZW1, UBE2S, ETV5, MCM7, MSH2, TUBG1, LSM6, APOBEC3B, GINS1, PHGDH, IER3, NDC80, CDCA3, DBF4, TPX2,
IL13RA2, FOSL1, NCAPH, H4C3, BUB1, SPC25, MCM10, GGH, SPDL1, CCNB1, HMGA2, YKT6, PRIM1, MYBPC1, TOP2A, STEAP1, MAD2L1, EGR1, EGR2, CDK1, UBE2C, CENPF, SPRY2, DUSP5, HBEGF,
LMNB1, KIF15, SMC2, HJURP, RANBP1, ECT2, SEH1L, RFC5, NEK2, MALL, SH2B3, BMP2, ETV1, MCM6, KIF14, ATAD2, AURKA, ANP32E, NEMP1, COTL1, MYBL1, NT5E, PBK, NPTX2, BCHE,
TTK, TUBB3, FOXM1, CDC45, TRIP13, RRM2, CSE1L, LBR, MCM4, ANP32B, AZGP1, CENPU, EXOSC9, GTSE1, HMGB2, VRK1, SOX9, NETO2, CDC25A, CCNA2, MAP4K4, RAD51AP1, PSPH, ASPM, DLGAP5,
NCAPG, CDCA4, DONSON, LIG1, HMGA1, CENPN, KIF18B, NAV3, MELK, CKS2, TUBB4B, CKS1B, EZH2, NEIL3, CDKN2C, ODC1, PSAT1, SRM, PTTG1, CCNB2, PDE4B, CDKN3, FST, DNAJC9, UPP1,
PRC1, DUSP6, PCNA, PHLDA2, FANCG, EIF4EBP1, MCM3, ZWINT, TYMS, EXO1, MYBL2, NFIB, DCK, KIF20A, DEPDC1, GAL, ASF1B, EREG, DKK1, TACC3, PCLAF, SFRP1, ANPEP, ESPL1, H2AZ1,
SATB2, SMC4, RRM1, SPHK1, PLK1, PRSS3, FBXO5, CENPA

Gene list: LJP005 MCF10A 24H-PD-0325901-1.11
